Organism: Homo sapiens
Source: Enrichr library Sciplex Drug Perturbation Signatures 2025
Set type: genes differentially expressed after treatment with a drug or compound
Resource: https://jaspar.elixir.no/

Up-regulated or higher (499):
ABCF2, ABHD18, ABHD2, ABI2, ABL1, ACACA, ACBD3, ACD, ACTR3, ADD1, ADGRB3, AFG2A, AGO2, AK1, AK3, AKAP9, ALDH1A2, ANAPC10, ANAPC5, ANKRD17, ANLN, ANP32A, ANXA11, AP3B1, APBA2,
ARFGEF1, ARHGAP12, ARHGAP15, ARHGAP24, ARHGAP5, ARHGAP6, ARID3A, ASAP1, ASF1B, ASH1L, ASXL2, ATG5, ATM, ATP1A4, ATP2A2, ATP2A3, ATP5F1B, ATP6V0D1, ATRX, B3GALNT2, BAZ2B, BCL2L1, BCL2L13, BCLAF1, BCR,
BIRC6, BLTP3A, BMP2K, BRIP1, BST2, C1QBP, CALR, CALU, CAMKMT, CAMSAP2, CAPZB, CBL, CCND2, CCSER2, CCT5, CD59, CD63, CDC25C, CDC42BPA, CDC6, CDK6, CDKAL1, CEBPZ, CELF1, CELF2,
CENPB, CEP83, CFAP161, CFH, CHCHD2, CIAPIN1, CIZ1, CMC4, CMIP, CMSS1, CNKSR3, COA1, COG5, CORO7-PAM16, COX4I1, CPEB1, CPSF4, CREG1, CSNK1G2, CTCF, CUEDC1, CUL5, CYCS, DCP1A, DDB1,
DEK, DENND1A, DENND1B, DIAPH1, DLG5, DMXL2, DNAH14, DNAJB14, DNAJC1, DPM2, DPP9, DROSHA, DSCAM, DTX2, DYRK1A, E2F3, E2F7, EEF2, EIF2AK4, EIF3A, EIF3I, EIF3L, EIF4G1, EIF4G3, ELAPOR2,
ELP4, EMC8, ENO1, EPB41, EPC2, ERC1, ESYT1, ETF1, EXOC2, EXOC6, EZR, F8, FAM20B, FASN, FBXL4, FLNC, FNDC3A, FNDC3B, FNIP1, FOSL1, FRYL, GABRG3, GALNT10, GALNT2, GATA2,
GLO1, GMDS, GNAI3, GSE1, GTF2IRD1, GTF3C1, H2AZ1, HAT1, HBG1, HBG2, HBS1L, HDAC2, HECTD4, HECW2, HIPK2, HLCS, HM13, HMGA1, HMGXB4, HS3ST3A1, HSP90AB1, HSP90B1, HSPA9, HUWE1, IARS1,
ICE1, IGF2BP3, IGF2R, IKZF1, ILF2, IMMP2L, INTS7, INTS8, INVS, IP6K1, IPO7, IPO8, IQGAP1, IQGAP2, ITGA5, ITGB1, JARID2, JMJD1C, KAZN, KCNQ5, KGD4, KHDRBS1, KIAA1328, KIF13A, KLHL22,
KLHL8, KMT2A, KMT2C, KMT2E, LARP4, LARP7, LARS1, LBR, LMAN1, LMAN2, LNPEP, LOC112694756, LRPPRC, LSM4, LY6E, LYPLA1, LYRM4, MACO1, MAP2K5, MAPK6, MAPKAPK5, MAST2, MBNL1, MCF2L2, MCM7,
MCM8, MED15, METTL15, MIMS2, MLLT6, MMS22L, MORC2, MPHOSPH9, MRPL13, MRPL20, MRPL42, MRPS25, MSI2, MUSK, MYCBP2, MYH9, MYO16, MYO3B, NAA15, NAV1, NBAS, NBEAL1, NCAPD3, NCOA6, NDUFB9,
NF1, NFATC2, NFATC3, NHSL3, NME1, NOC2L, NOP56, NR2F2, NR2F6, NUCKS1, NUDCD1, NUDT3, NUMB, NUP160, NUP62, OAZ1, OGFOD1, OLA1, OS9, OSBPL6, OSBPL8, P2RX1, PCDH9, PCED1B, PCGF6,
PDLIM5, PEAK1, PGK1, PGPEP1, PHF20, PHF21A, PHTF1, PIEZO1, PIK3C3, PIK3CG, PKM, PLEKHH3, PLIN3, POC1B, POLE2, POLK, POLR2E, POLR3A, POTEF, PPARGC1B, PPM1F, PPP1R12A, PPP1R9B, PPP2R2A, PPP2R2D,
PPP2R5E, PPP3CC, PPP6R2, PPT1, PRIM1, PRKAR2B, PRKDC, PROC, PRR11, PTEN, PTPN11, PTPRA, PTPRC, PUM1, PUM2, QARS1, QKI, QPRT, R3HDM2, RAB27A, RAB31, RAB3GAP2, RAB40C, RABGAP1L, RABL6,
RAD23A, RAN, RANBP9, RAP1A, RB1CC1, RBBP7, RBM15, RBM28, RBM4, RBM5, RBMX, RCOR1, RCOR3, REEP3, REPS1, RERG, RFWD3, RFX2, RHAG, RHOG, RICTOR, RNF138, RNF216, RNFT2, RNPEP,
ROCK1, RORA, RPAP2, RPL12, RPL13A, RPL14, RPL23A, RPL32, RPL35, RPL5, RPL7L1, RPLP1, RPLP2, RPN1, RPS11, RPS12, RPS2, RPS20, RPS21, RPS27A, RPS3, RPS5, RPS8, RREB1, RRM1,
RSRP1, SAE1, SAMD8, SAP30BP, SATB2, SBNO1, SCAF8, SCAP, SCMH1, SCN9A, SEC16A, SEC24C, SEC31A, SEC61A1, SECISBP2L, SEM1, SEPTIN6, SERINC1, SERINC5, SERPINA2, SERPINB1, SERPINB6, SET, SETD2, SF3B1,
SF3B3, SLC22A23, SLC25A1, SLC25A12, SLC2A13, SLC2A3, SLC30A6, SLC39A14, SLC5A3, SLCO2B1, SMAD6, SMARCC1, SMARCC2, SMC6, SMYD4, SNIP1, SNRNP200, SNRNP70, SNX1, SNX29, SNX6, SON, SOX6, SPATS2L, SPC25,
SPIRE1, SPPL2A, SPRED2, SPTBN1, SPTLC2, SRFBP1, SRPK1, SRPK2, SRRM1, SRRM2, SSB, SSH1, SSH2, ST8SIA6, STARD9, STAT2, STAU1, STIM1, STIP1, STK24, STK4, STMN1, STXBP5, SUGP2, SYAP1,
SYMPK, TAOK1, TAX1BP1, TBC1D5, TGFB1, THOC2, THRB, TIMM17A, TLE2, TLK1, TLN1, TMED9, TMEM117, TMEM209, TMEM245, TNFAIP8, TNK2, TRAK1, TRPM7, TRPS1, TSPAN14, TTC28, TUBA1B, TXNDC16, TXNRD2,
UBAC1, UBAC2, UBE2E1, UBE2H, UBE3D, UQCRH, USP20, USP6NL, VIM, VPS13B, VPS26A, VPS54, VPS72, WAPL, XKR3, XRCC6, YWHAQ, ZFR, ZKSCAN1, ZMYM4, ZNF106, ZNF440, ZNF445, ZZZ3

Down-regulated or lower (497):
AAK1, ABCA7, ABCC4, ABHD5, ACOD1, ACSL3, ACSM3, ACSS2, ACTN4, ACYP2, ADAM10, ADAM17, ADAM9, ADARB1, ADD3, ADIPOR2, ADNP, AFF1, AFF4, AGAP1, AGFG1, AGO1, AGPAT3, AGPAT5, AIG1,
AKAP10, ALG13, AP3D1, ARHGAP11A, ARID4A, ARL15, ARL5A, ARRB1, ASCC1, ASPM, ATF7IP2, ATG10, ATG7, ATOSA, ATP2B4, ATP5MC3, ATXN2, AVL9, BAZ1A, BAZ2A, BCAS3, BICD1, BICRAL, BLTP3B, BMPR2,
BNIP3L, BPTF, BRAF, BRCA1, BRD4, BRWD1, CABIN1, CALN1, CAP1, CAPN2, CCDC12, CCDC137, CCDC14, CCM2, CCSER1, CCT3, CDC42SE2, CDC73, CDCA8, CDK12, CENPF, CENPP, CEP170, CEP295, CERS6,
CERT1, CFAP20DC, CHCHD3, CHD4, CHD8, CHST11, CLASP2, CNOT4, COASY, COMMD10, COPA, CORO1B, CPEB4, CPED1, CR1L, CREB5, CRKL, CRY1, CTNNBL1, CYP20A1, DAPK1, DBT, DCAF10, DCAF7, DDX10,
DDX50, DENND5A, DHX57, DIP2A, DLG1, DMTF1, DNAJA3, DNAJC5, DNM2, DOCK8, DPP8, DSPP, DSTYK, ECD, ECHDC1, EIF5B, ELOVL5, EMC3, EML4, ENOX2, ENPP3, EPRS1, ESCO1, ESRRB, EXOC4,
EYA3, FAF1, FAM117A, FAM178B, FAM3C, FASTKD1, FBXL13, FBXO11, FBXO17, FBXO28, FBXO34, FBXO42, FBXO46, FBXW11, FBXW8, FCHO2, FER, FGF13, FHIT, FKBP3, FKBP5, FLNA, FNBP4, FOXRED1, FRS2,
FUBP3, FUS, GAK, GALK2, GART, GATAD2B, GBE1, GDAP2, GDNF, GFM1, GFPT1, GIPC1, GIT2, GLG1, GNA12, GNB1, GOLGA4, GOLGB1, GOLPH3L, GON4L, GPC5, GPCPD1, GPHN, GRB10, GSK3B,
GSPT1, H2AC6, HADHA, HDAC1, HECTD1, HERC1, HIBADH, HIC2, HMBOX1, HMGCS1, HNRNPA2B1, HOOK2, HP1BP3, HSPB1, HSPD1, IGF1R, IKBKB, INTS2, IWS1, KANSL1, KAT6A, KAT6B, KCMF1, KCTD20, KDM3B,
KHDC4, KIAA0586, KIF20B, KIF2C, KIFC3, KLF1, KMT5A, KNL1, KPNA2, KPNA3, KPNA4, KRIT1, KRT8, KRTAP11-1, KYNU, LARP1, LARP4B, LDLR, LGR4, LIMS1, LIN54, LIN9, LRCH1, LRIF1, LRRFIP2,
LSM12, LUZP1, MACROD1, MAGI3, MAML1, MAN1A1, MAP3K5, MAP4, MAPK14, MAPKAP1, MARCHF3, MARK3, MBNL2, MCPH1, MDN1, MECR, MED13, MED13L, MED27, MEIS2, MGAT5, MICU1, MMAB, MPG, MPP2,
MRPL4, MTFR1, MXI1, MYO18B, MYO19, MYO1D, NAA25, NCAM2, NCOA2, NCOA3, NDE1, NDUFV1, NEDD4L, NEK1, NFYC, NGLY1, NIPA1, NMU, NOP58, NR3C1, NR6A1, NSD2, NSRP1, NUDC, NUP153,
NUP214, NUP54, NUSAP1, OGA, OGT, OIP5, OPA3, ORC3, OSBPL9, OXSR1, P4HA1, PAXBP1, PCM1, PCMTD1, PCTP, PDE4D, PDE8A, PFKFB3, PHACTR4, PHF12, PHF14, PHKB, PI4KA, PIBF1, PIF1,
PIK3CB, PITPNM2, PLEKHA5, PLEKHB2, POLG2, POM121, PPM1E, PPM1G, PPP2R5C, PRELID2, PRIM2, PRKAA1, PRKAR1B, PRKCA, PRKCB, PRMT3, PRPSAP2, PSMB2, PSPC1, PTBP2, PTH2R, PTK2, PTK2B, PTPN7, PTPRJ,
RAB10, RAB28, RAB2A, RAB7A, RABEPK, RABGAP1, RAD51B, RAP1B, RAPGEF2, RC3H2, RCC2, REDIC1, RELN, REV3L, RGS12, RHEB, RLF, RMND5B, RNASE12, RNF111, RNF4, RNGTT, RNMT, RPL18, RPL22,
RPL29, RPRD1A, RPRD2, RPS6KC1, RTN3, RUNX1, SAMSN1, SASH1, SCFD1, SCFD2, SCLT1, SCYL2, SEL1L3, SEMA3A, SENP5, SESN2, SETD5, SFPQ, SFSWAP, SGMS1, SGO2, SINHCAF, SIPA1L1, SLC1A5, SLC25A21,
SLC25A37, SLC35F3, SLC38A6, SLC6A6, SLC6A8, SLC7A11, SLTM, SMAD3, SMARCA2, SMIM44, SMYD3, SND1, SNTA1, SNU13, SNX14, SOAT2, SORBS1, SOS2, SPG11, SPTLC1, SQSTM1, SRSF10, SSBP3, SSRP1, ST3GAL3,
STK40, STRN3, STX12, STX3, SUCLG2, SUPT3H, SUPT5H, SWT1, TAF1, TAF12, TAF15, TAGLN2, TANGO2, TAOK3, TBC1D22A, TBC1D32, TBL1X, TCAIM, TCEA1, TCF7L2, TEAD4, TELO2, TENM1, TENT2, TFCP2,
TFPI, TFRC, TGFBR1, TGOLN2, THUMPD1, TJP1, TM2D1, TMEM116, TMEM181, TMEM41B, TMEM50A, TMEM63B, TNFRSF10B, TNIK, TNPO3, TRAPPC10, TRAPPC8, TRIM37, TRIM56, TRNAU1AP, TSLIG1, TTF2, TUT4, TXNDC12, TYK2,
UBE4B, UBN1, UBR3, UBXN7, UCHL5, UGGT2, UQCRC1, USP24, USP34, USP47, UVRAG, VCL, VCPIP1, VEZT, VPS13D, VPS39, VWDE, WAC, WARS2, WDR33, WDR59, WRN, WSB1, XPO1, XPO4,
XXYLT1, XYLB, YES1, ZBTB38, ZC3H13, ZC3HAV1, ZCCHC7, ZFAND3, ZMYND8, ZNF121, ZNF146, ZNF207, ZNF518A, ZNF562, ZNF609, ZNF654, ZNF800, ZNF83, ZRANB3, ZSCAN5A, ZSWIM6, ZYG11B

Gene list: K562 CAPECITABINE 1ΜM 24H
